Organism: Rattus norvegicus
Source: Enrichr library DrugMatrix
Set type: genes differentially expressed in rat or human cells and tissues after a compound
Resource: https://ntp.niehs.nih.gov/drugmatrix/

Up-regulated or higher (309):
Aadat, Abhd17c, Abtb2, Acaa1b, Acadl, Acadm, Acat1, Acox1, Acsl4, Acsm2, Acta2, Acy1, Adh1c, Agtrap, Agxt2, Ak4, Akap4, Aldh6a1, Ammecr1l, Anapc4, Anp32e, Apcs, Aqp7, Arid2, Arl6ip5,
Atg12, Atp5f1a, Atp5mc2, Atp5mc3, Atp5pb, Atp5po, Banf1, Bri3, Btbd2, Bzw1, C18h18orf32, Calb1, Cdc42, Cdip1, Cdkn1a, Cdv3l1, Ceacam9, Ces1c, Cfl1, Chd1l, Chmp5, Chst10, Cisd1, Cldn3, Cldn7,
Clpp, Cmbl, Cnn3, Comt, Copg1, Coprs, Cops4, Cotl1, Cox19, Cox5a, Cox7a2l, Cpq, Crb3, Crem, Cryz, Csad, Csde1, Csrp1, Cth, Ctsh, Ctsl, Cul3, Cxcl16, Cyb5b, Cyp1a1,
Cyp2c11, Cyp4a8, Cyp51, Dcn, Ddit4l, Defb1, Dmgdh, Dpys, Dstn, Dusp2, Dusp7, Eef1b2, Eef1g, Eif3h, Emc3, Epb41l5, Epcam, Eps8, Ethe1, Etnk1, Fads1, Fam107b, Fam20c, Fam76a, Fbxo9,
Fhl1, Fkbp5, Fmo3, Folr1, Ftcd, G3bp2, Galm, Gamt, Gatm, Gbe1, Gc, Gclc, Gda, Gdf15, Ggh, Glod4, Glul, Gna15, Gpha2, Gpx2, Gsta2, Gstm1, Gsta3, Gstp1, Gstt3, Gtf2h5,
Gucy1b2, Haao, Hal, Herpud1, Hibadh, Hmgn1, Hnrnpa1, Hoga1, Hpgd, Hprt1, Hrk, Idh3g, Inpp5b, Kcna2, Khk, Klf9, Kti12, Lage3, Lamp1, Ldhb, Ldhd, Litaf, LOC302085, Ltap1, Lypla1,
Lyplal1, Macrod1, Mgst1, Mif, Mme, Mpp1, Mrpl15, Mrpl16, Mrpl17, Mrpl42, Mrps35, Msmo1, Msrb1, Msrb2, Mtarc2, Muc17, Myo9a, Nap1l4, Ncbp1, Ndfip1, Ndrg1, Ndufa3, Ndufaf8, Ndufb5, Nit1,
Nop9, Npc2, Npm1, Nptxr, Nr0b2, Nr1h4, Ntmt1, Olfml1, Oxa1l, P4hb, Pabir1, Pah, Palm2akap2, Papolb, Pbld1, Pck1, Pdk2, Pdlim5, Pecr, Pef1, Perp, Pgap6, Pgrmc1, Pkig, Plac8,
Plat, Plekhb2, Pmvk, Pold4, Ppfia4, Ppp1cb, Prdx1, Psat1, Psenen, Psma2, Psma6, Psmb7, Ptgds, Pts, Pxmp2, Pxmp4, Pyroxd2, Qprt, Rab17, Rack1, Rapgef5, Rarres2, Rbbp7, Rbis, Rbm8a,
Rdh16, RGD1561181, RGD1564906, RGD1565157, Rhoa, Rita1, Rnf181, Rnls, Rpl10a, Rpl12, Rpl23, Rpl29, Rps11, Rps17, Rps3a, Rps5, Rps8, Rpsa, Rraga, Rrp7a, RT1-DMb, Rtl8a, Sap30bp, Sat2, Scd2,
Scnm1, Selenbp1, Selenop, Serf2, Slc22a12, Slc25a45, Slc37a4, Slc38a3, Slc3a2, Slc4a4, Slc6a18, Slco1a8, Slk, Snrpel1, Snx3, Snx5, Sod1, Spsb1, Srsf5, Stard10, Stat3, Sub1, Sult1a1, Sult1c2a, Tagln,
Tbca, Tcea3, Tceal9, Tgm2, Thnsl2, Timm10b, Tln2, Tmbim6, Tmed10, Tmed9, Tmem205, Tmem252, Tmem256, Tnfrsf12a, Tnfsf12, Tomm22, Tor1aip1, Tpm2, Tpt1, Tsc22d1, Tsku, Tubb4b, Txn1, Uap1l1, Ugdh,
Ugp2, Uso1, Vkorc1, Vps51, Wdfy1, Wdr83os, Wfdc2, Zfand6

Down-regulated or lower (291):
Abca2, Acaa2, Acadvl, Acot9, Acss2, Afg3l2, Auh, Agrn, Ahcy, Ak3, Akr1a1, Akt1, Alas2, Ankmy2, Ankrd10, Ankrd13c, Anxa1, Anxa5, Ap2m1, Apoe, Araf, Arf4, Arhgef18, Arl8b, Atp5f1c,
Atp5f1d, Atp5mc1, Atp5mf, Atp6v1a, Atrnl1, Bckdhb, Bola1, Btg2, C13h1orf115, C1qbp, Ca3, Calm3, Capn1, Capn15, Cbx6, Ccdc126, Cd63, Cd74, Cdh1, Cdipt, Cela1, Churc1, Cib1, Cidea, Cltrn,
Coa5, Col4a1, Col4a5, Col6a3, Coro1b, Cpt1a, Creld2, Cstb, Cx3cl1, Cxcl12, Cxxc5, Cycs, Cyp2e1, Dao, Dcxr, Ddc, Depp1, Diaph1, Dio1, Dlat, Dnpep, Dpp4, Dpp7, Dus1l, Dynll1,
Eef2, Egf, Ehd4, Eif2s1, Eif4g2, Enpep, Ephx2, Esd, Ezr, Fabp4, Fbh1, Fbln5, Fbp1, Fhl2, Fmc1, Fn3k, Fth1, Furin, Fxyd2, G0s2, G6pc1, Gal, Gchfr, Gclm, Gfm1,
Glmp, Gpm6a, Grhpr, Grn, Grpel1, Hadhb, Hao2, Hipk1, Hmga2, Hnmt, Hspa4, Hspa5, Hspa8, Hspe1, Iah1, Ibsp, Igfbp5, Immt, Inmt, Ip6k1, Irf2bpl, Jun, Kank1, Kdelr2, Kiaa1191,
Kifc1, Kmt2b, Krt7, Lamtor1, Lamtor2, Ldha, Lgals3bp, LOC100910973, LOC690109, Lrp2, Lrpap1, Lrpprc, Ltbp4, Macroh2a1, Maf, Map3k12, Map4k3, Marchf6, Marcks, Mat2b, Mavs, Mdh2, Mecom, Mfn2, Mpc1,
Mrfap1, Mrpl53, Mrps23, Mrps7, Msl2, Mxd4, Myh9, Ndufa5, Ndufb10, Ndufb11, Ndufb8, Ndufs2, Nedd4, Nf1, Nfe2l2, Nherf1, Nid2, Ninj1, Nisch, Nme2, Nomo1, Nr2f2, Nt5e, Nudt4, Nudt7,
Osbpl9, Osgin1, Pan3, Pank4, Pcbp1, Pcca, Pdia3, Pgcka1, Pgk1, Pitpnb, Plcg1, Pmpca, Pnpla2, Pnrc1, Podxl, Popdc2, Ppp1r1a, Ppp2cb, Prkar2a, Prlr, Prph, Psmb3, Psmd11, Psme1, Ptcd3,
PTHR1, Pttg1ip, Rab11a, Rab29, Rab5if, Rap1gap, Rb1, Rbp1, Rere, Retsat, Rnf10, Rnf5, Rpl10, Rpl6, Rps15, Rps6, Rufy1, Samm50, Sdcbp, Sdf4, Sdhb, Sdhd, Selenof, Septin4, Serp1,
Sert1, Shisa5, Slc16a1, Slc17a5, Slc19a1, Slc22a18, Slc22a2, Slc25a25, Slc25a30, Slc25a4, Slc31a2, Slc38a2, Slc3a1, Slc7a12, Smad5, Smim7, Snn, Snrnp27, Snw1, Sod2, Sostdc1, Sparc, Spp1, Spp2, Sptbn1,
Src, Srsf11, Stk10, Stmp1, Stt3b, Tagln2, Tatdn2, Tbc1d10a, Tcp1, Tff3, Thap3, Thap4, Tln1, Tmem14c, Tmem50a, Tmem50b, Tmem97, Tmlhe, Tmpo, Tob2, Tpcn1, Tspan12, Tspan3, Tst, Txnip,
Uba2, Ubl3, Ucp1, Umod, Uqcrc2, Uqcrh, Urod, Vdr, Vegfa, Wbp2, Wsb2, Xylb, Zfp36, Zfp36l1, Zfp36l2, Zmynd8

Gene list: Tolazamide-1500 mg/kg in CMC-Rat-Kidney-5d
